Organism: Homo sapiens
Source: Enrichr library LINCS L1000 Chem Pert
Set type: genes differentially expressed after treatment with a drug or compound
Resource: https://clue.io/

Up-regulated or higher (23):
CAPG, ENDOU, CAPN10, ABCC8, ITGB3, PRY, MELK, COQ8A, ALMS1, ST3GAL6, PMPCA, DBP, C5, GOLGA1, PTK2B, ITGB1BP1, NR2F6, NPAT, ABR, RETSAT, ABCC6, PNLIPRP2, ADRB3

Down-regulated or lower (10):
TRIB3, OPLAH, EED, CRB1, DSN1, FOXG1, SQOR, BLOC1S1, ETF1, ITCH

Gene set: CPC006 HCC515 6H-temsirolimus [ci779]-10.0
